Organism: Mus musculus
Source: Enrichr library Gene Perturbations from GEO
Set type: genes differentially expressed after knockdown, knockout, mutation or overexpression of the named gene
Resource: http://www.ncbi.nlm.nih.gov/geo/

Up-regulated or higher (300):
Dmkn, Ptp4a2, Nlk, Mrfap1, Myo1c, Cdc14b, Eprn, Pnp2, Lgals7, Myo18a, Psenen, Tfpi, Plac8, Cdc50b, Nid2, S100a11, LOC100503721, Arl6ip1, Dstn, Cav1, Anapc10, Lgals1, M6pr, Gcsh, Aldh9a1,
Sfmbt2, Rps21, Ubc, Ppic, Gm11847, Kpna2, Atp1b3, Tjp1, Pdha1, Tm6sf1, Agpat4, Dnmt3b, Smad6, Tmem128, Ube2e1, Morf4l2, Spink1, Col4a1, Hsd17b12, Gja1, D7Ertd143e, Gm5805, Gm3150, Hspb1, Tpi1,
Tcl1b3, Actn4, Mmadhc, Fkbp9, H2az1, Selenoh, Dusp16, Procr, Snap47, Bex4, Cks1b, Rpl17-ps10, Cobll1, Mycn, Wdr75, ADSS, Clta, Id1, Rplp1, P4hb, Dusp1, Capn2, Ero1a, Apcdd1, Folr1,
Eif3i, Col4a2, Ccn2, Rps12, Itm2c, Eif4g2, Emp1, Slc2a3, Pmvk, Wdr26, Me1, Morf4l1-ps1, Psmd5, Rpl27a, Gm5643, Gm7334, Snx2, Cldn7, Id2, Rbms1, S100g, Atp5mk, Actb, Cd9, Crabp2,
Rpl19, Carnmt1, Hsd17b11, Ugdh, Ldhb, Asns, Zfp36l1, Bmp4, Ca2, Tspan6, Got1, Sat1, Qdpr, Pacsin2, Tceal9, AY036118, Glud1, Ctbp2, Gng10, Ostc, Spint2, Ptgr1, Gapdh, Gpi1, Gm10709,
Rpl32, Rpl14-ps1, Mpzl2, Slc38a4, S100a6, Hnrnpul1, Manf, Anln, Tusc3, Ptbp3, GM19420, Mettl9, Psme2, Tmsb4x, Pcbd1, Rcan1, Rpl17-ps9, Bex3, Fbxw11, Idh1, Selenos, F2r, Gm5526, H3f3b, Cst3,
Phlda1, Tsc22d1, Eomes, Pttg1, Slc2a1, Calm1, Gmnn, Prom1, Pygl, Fn1, Hmgcs1, Pfn1, Cox4i1, Ctsl, Gnai3, Cnn3, Sh3gl3, Tm9sf2, Gpx1, Gm9790, Pdcd6, Serpinb6a, Rab5a, Tnks2, Hcfc1r1,
Tm9sf5, Ssr3, Myl6, Rps20, Spcs3, Rangrf, Rnf128, MARC2, Cracdl, Pou4f2, Anxa5, Ly6a, Sptssa, Ehd1, Anxa2, Pgk1, Scd2, Igf2, Fabp5, Plp2, Fat1, Gab1, Pmp22, Rbbp7, Rpl31-ps12,
Tspan3, Bex1, Rap1a, Atp1b1, Rdx, Sdc4, Nupr1, Btg2, Naf1, Gm13430, Eid2, Hspa5, Cdipt, Pdzrn3, Rps24, Tvp23b, Nabp1, Cdc20, Slc5a3, Rps27a, Rras2, Hspa1b, BC094435, Lonrf1, Odc1,
Itm2b, Rnps1, Ppp1cc, Cpe, Itm2a, Ddah1, Rpl23a, AU015836, Cnih1, Sftpd, Srsf9, Cyp26a1, Cdh1, Canx, Mki67, Rnf7, Gm16374, Rapgef2, Mageb16, Ddit4, Krt19, Rheb, Sgk1, Slc25a4, Mrps6,
GM3601, Ifrd1, Fem1b, Dpysl2, Gsto1, Stard8, Nipsnap3b, Asnsd1, Ap1s2, Snrpe, Ier3, Marcksl1, Spry2, Gm19579, Kcnk6, Rpl39-ps1, Egr1, Rpl31-ps17, Kdelr3, Tpm4, Hmgb3, Gsn, Ccng1, Ivns1abp, Htra1,
Acsl4, Serpine1, Dusp6, Sqle, Polr1d, Rhox5, Pik3cd, Fam3c, Perp, Rps28, Eno1b, Epcam, Ldha, Arf1, Snx5, Moxd1, S100a10, Zfp706, Tma7, Bnip3, Cbfb, Cd81, Pnp, Myadm, Gyg1

Down-regulated or lower (299):
2610319H10Rik, Aard, Abracl, Acadm, Actn3, Actr6, Adgre5, Adsl, Aifm1, Aimp1, Ak2, Ak7, Akap12, Akap19, Akr1b1, Anapc13, Atf1, Atp5mc1, Atp5me, Atp5pd, Atp5pf, Atp6v0d1, Avpi1, Basp1, Bccip,
Bclaf3, Birc5, Brca2, C1qbp, Cacybp, Capns1, Casp8ap2, Cbr3, Ccnd1, Cct5, Cd24a, Cdc5l, Cenpv, Cep55, Cfdp1, Cggbp1, Chchd10, Chchd2, Chordc1, Cisd3, Ckb, Cks2, Clpp, Cox7a2, Csrp2,
Ctcf, Ctnnb1, Cyc1, Dcaf13, Dennd2c, Dmrt1, Dnajb6, Dnajc8, Dppa2, Dppa5a, Dpy30, Dusp9, Dynlt1a, Ect2, Edf1, Eed, Eif1, Eif3g, Eif4a1, Eif4e2, Eif4ebp1, Elob, Emg1, Enah, Epb41l4a,
Eras, Erh, Ewsr1, Ezh2, Fau, Fbxo5, Fig4, Fscn1, Ftl1, Ftl2-ps, Fubp3, G3bp2, Gabpa, Gga2, Gli2, Gm10221, Gm10269, Gm2710, Gm4076, Gm8615, Gpx4, Grn, Gsta4, Gstp1, H2az2,
H3f3a, H3f5, Hax1, Hck, Hexb, Hint1, Hnrnpu, Hprt1, Hsp90ab1, Hspa4, Hspe1, Iars1, Ier2, Ifitm1, Ifitm2, Ifitm3, Inhbb, Kank2, Kat2b, Kdm3a, Klf10, Klf2, Klf4, L1td1, Lage3,
Lap3, Lbr, Lefty1, Lefty2, Lgals3, Lig1, LOC100504949, LOC630855, Lrrc34, Lyar, Magoh, Map1lc3b, Mars1, Mat2a, Mcm3ap, Mcm6, Morc1, Mreg, Mrps28, Msh6, Mt1, Mt2, Mylpf, Mymx, Myo10,
Nanog, Nars1, Ndufa13, Ndufa5, Ndufa6, Ndufa7, Ndufa9, Ndufb3, Ndufb4c, Ndufs2, Ndufs5, Ndufs7, Ndufv1, Ndufv3, Ngdn, Nhp2, Nipsnap1, Nme2, Nop10, Nop56, Nop58, Npm3-ps1, Nr0b1, Nudc, Nup88,
Nup93, Ooep, Pald1, Pam16, Park7, Parp2, Pcna, Pcolce2, Pfdn6, Phb2, Phc1, Phf11d, Phlda2, Pin1, Pir, Pno1, Polr1f, Polr2i, Pou5f1, Ppa2, Ppdpf, Ppia, Prdm14, Prdx6, Prorp,
Psma2, Psma4, Psmb2, Psmb5, Psmb6, Psmb7, Psmc2, Psmd3, Ptges3, Lars1, Pycr2, Ranbp1, Rbis, Rbmxl1, Rcc2, Rest, Rfc5, Rnf125, Rpa1, Rpl11, Rpl22, Rpl28, Rpl36al, Rpl37rt, Rpl38,
Rpl41, Rplp2, Rps12-ps24, Rps15, Rps3a1, Rps4l, Rsl1d1, Sall1, Samm50, Sap30, Sars1, Scpep1, Sdhb, Senp3, Shcbp1, Sirt1, Slc7a3, Slirp, Smim14, Smyd2, Snhg8, Snrpf, Snu13, Sod1, Sod2,
Sox2, Srm, Srp19, Ssr2, Stmn1, Stoml2, Suclg1, Sugt1, Sumo1, Sumo2, Supt4b, Tcea3, Tet2, Tmem160, Tob1, Tomm22, Tomm5, Trir, Tsr1, Tuba4a, Twf2, Txndc17, Txnip, U2af1, Uba2,
Ube2s, Uba52, Ubr7, Upf3b, Upp1, Uqcr11, Uri1, Vbp1, Vdac1, Vdac2, Vim, Vps35, Wdr3, Wfdc2, Wsb1, Wtap, Xpnpep1, Xrcc5, Zfp42, Zfp600, Zfp979, Zfp982, Zic5, Znhit6

Gene list: Nfatc3 OE mouse GSE58960 sample 1416
Study: GSE58960
